Organism: Homo sapiens
Source: Enrichr library RNAseq Automatic GEO Signatures Human
Set type: genes differentially expressed between conditions of a GEO RNA-seq study

Up-regulated or higher (250):
AADAT AASS ABTB3 AC005077.14 ADCY10P1 ADD2 ADGRB2 ADM2 ADPRHL1 ADRA2B AGRN ARHGEF34P ARHGEF5 ARID5A ARL4D ASAP3 ASTN1 ATAD3B ATP2A1 ATP2B1 ATRNL1 AXIN2 BCL2L11 BDH1 BICDL1
BIK BRINP2 CACTIN CAMK4 CAV1 CBS CCDC74B CCDC85C CCR6 CD6 CDKN2A CELSR1 CHD6 CHI3L2 CLECL1 CLMN CNR1 COL1A1 COL27A1 CPM CSRP2 CTDP1 DCHS1 DCHS2 DGKH
DHX36 DIRAS1 DNASE1L2 DPEP1 DPYSL4 DRAXIN DUS3L EFR3B ELFN1 ELOVL2 EMP2 ENAH ENC1 ENOX2 ERF ERMN ETV5 EYA4 F13A1 FARP1 FBRSL1 FGFR1 FHDC1 FPGT-TNNI3K FRMD4B
FRMPD1 FSTL1 GJC1 GLDC GLI3 GMEB2 GNL1 GREM1 GSE1 GUSBP9 HECW1 HERC1 HIF1A HIVEP3 HMGN5 HOMER1 HVCN1 IGSF9 IKZF1 IL7R ING5 INSR IRS1 IRX5 ISL2
ITPKB KANK1 KATNIP KCNAB3 KCNJ16 KCNJ2 KCNQ5 KHDRBS3 KIAA1614 KIAA1671 KIAA1958 KLF8 KSR2 LARGE1 LCK LCOR LGR6 LIPC LPAR5 LPIN2 LRATD2 LRP4 LRRC8C MAD1L1 MAMDC4
MAMLD1 MAN2A2 MAP1B MAP2 MCAM MELTF METTL16 MFAP3L MGAT5B MID1 MLLT6 MMP14 MMP17 MOB3B MSX1 MTCL1 MYH10 MYO10 NAB2 NACAD NBEA NDRG4 NECTIN1 NKX3-1 NMT2
NR3C1 NR4A1 NSUN2 NSUN7 NYNRIN OBSCN OR2A9P P2RY8 PARD3 PARD6B PAWR PCNX2 PDE4D PDE8A PEG10 PEX5L PHLPP1 PIK3R1 PLAT PLEKHA7 PLEKHG4B PODXL POFUT2 PPP1R13L PPP1R16B
PPP1R9A PRAG1 PROX1 PRR15 PTPRF PYGM RAPGEF2 RASSF6 RCBTB1 REXO1 RHOBTB1 RLF RND1 RP11-188C12.2 RP11-486B10.4 RP11-958N24.1 RPTOR S1PR2 SARM1 SCML4 SEMA3B SERPINE1 SETD1B SETD7 SFSWAP
SH2D2A SKOR1 SLAMF1 SLC16A9 SLC23A2 SLC25A18 SLC25A33 SLC35E3 SLC38A1 SNTA1 SPRY2 SPTBN5 STARD7 STK17A STK40 SULT1C2 SYT1 TBC1D14 TBL1X TCF7 TEAD1 TEAD4 TENM4 TGFBR2 THSD7A
TMEM191C TNNI3K TP53I11 TPRN TPST1 TRAC TRAF3IP2 TRPM5 TSPAN18 TTC39C TTYH3 UBASH3B UGT3A2 UGT8 USP22 USP43 UTP20 VAV2 VIPR2 XYLT1 YBX2 ZAP70 ZDHHC19 ZNF703 ZNF831

Down-regulated or lower (250):
CLDND1, JCHAIN, HENMT1, PLAAT4, HEBP2, DPYD, PIP4K2A, TP53RK, FAM50A, CAPNS1, PLCB4, CRBN, SOCS2, IL16, RAC2, CCNG1, TSEN15, UBE2E2, CTBP2, NCOA4, RAB37, STAU2, CSGALNACT1, ABLIM1, COL5A1,
PRDM8, GALK1, IFTAP, AP3S1, GLOD4, GYPC, MRPL53, RAB34, RYK, ITM2C, TRIO, ETV6, NHLRC3, EMB, UCK2, FAM78A, OSTC, NRXN2, SACS, SYPL1, CYBA, ATP5MF, CERS2, TMEM65, HLA-DPA1,
HS1BP3, THYN1, SMIM3, SNX3, GNA12, HLA-A, POLB, RPLP1, VDAC3, GSTO1, FAM241A, PLEKHJ1, ARPC2, MTHFS, STARD3NL, ZRANB2, TMED5, TSC22D4, SCN3A, GNG11, NOAZFP, FLOT2, GPER1, FAM30C, CPNE3,
NDUFB1, BBS10, SSR2, CYP2U1, SPIDR, HHIP, CCDC102A, ENPP4, PECAM1, DIP2A, RGL4, OGT, PLIN3, COMMD3, RASD1, RNF216, ZDHHC2, TMEM156, TRIM46, MYCBP, MAP2K1, RPS14, SLC25A24, ARL6IP5, MT-CO1,
ATP5F1E, BET1, GABARAP, CYB5R3, PARVG, RALB, FKBP1A, ZNF112, GIMAP7, BLZF1, PDCD5, MYO1G, SNAPC3, TSPAN3, DEPP1, TSPO, DYNLL1, MYLK, ITGB1BP1, CRYBG3, B2M, PPP1R14B, ORMDL1, RNASEK, SCARB2,
RHOBTB2, ZFP90, LTB, MAGED4B, KHDC4, CMTM6, GIMAP8, NHERF1, RNF145, ZSCAN20, PDLIM7, MREG, PRMT2, ASB13, FNBP1L, NEK7, TRIB1, HYCC1, OAZ1, ATP5ME, ZMYND11, NCF4, PPCS, PRDX1, PPM1F,
DNAJC1, PTPRD, LUC7L3, FAM30B, KRTCAP2, CTBS, C2CD2, STK38L, SMIM10L1, EIF4G3, LITAF, PABIR1, ITPRID2, GMFG, ERG, SH3BGRL3, NDUFA13, ALG10B, LATS2, RDX, SERINC3, VPS26B, PTK2, TCF4, HSD17B11,
NAXE, THRA, AGPS, ZDHHC21, SYNGR1, BCAP31, DYNC1I2, COPS5, TPT1, MBOAT2, FBLN2, TSPAN5, ETFRF1, SLC25A37, WDR41, RNF144A, NBR1, IER3IP1, SPANXB1, GLRX, RNPC3, IQGAP2, GVINP1, COX11, UNC13D,
DNTT, MAST2, MRPL43, ARHGEF6, MFNG, RNF181, ATP6V0E2, CRAT, NFAT5, DCPH1, CMC1, ANKRD50, PYGB, RETREG1, AKTIP, PSMB1, ARV1, SEC22B, LLNLR-285B5.1, CRYBG1, NACA, ACP1, GNG2, GLIPR1, RIOX2,
STYX, STAT5B, KLHL9, SLC39A1, NPY, GLS, TMEM35B, ADD3, FERMT3, TOR1AIP1, PCMTD1, ELK3, RAP1GDS1, PPIB, TMEM167A, RPL38, ARL6IP4, TTC14, GAPT, ARHGAP24, TNFRSF21, CLNS1A, TRGV9, ELOVL1, FGFR1OP2

Gene set: Leukaemic Ikzf1 Primes Malignancy GSE112124 2
Study: GSE112124
